# Hiecs Mir-30Bcd Locked Acids GSE79923 1

Organism: Homo sapiens
Source: Enrichr library RNAseq Automatic GEO Signatures Human
Set type: genes differentially expressed between conditions of a GEO RNA-seq study

Up-regulated or higher (250):
RPL12P38, EPPK1, LCT, ST14, HLA-DQA1, NKX1-1, KLHL3, GDF9, CSKMT, LAT2, DCAF4L1, SLIT1, MCM5, SELPLG, RP11-609L3.2, DIPK2B, PSPN, MELTF, KRT18P31, IFNA5, IL13, AIFM3, RP11-681L4.2, RP11-179H18.8, NPPA,
NPM1P46, CFP, TRIB3, SMG1P7, CA4, GNA15, TMEM184A, ISM2, HMGN1P28, ABCC9, COL11A2, MC1R, GP5, YJEFN3, AMHR2, ISG20, MSANTD1, C4A, CYSLTR1, SLC25A1P1, RP11-545A16.3, TIGD3, EFCAB8, ASS1P5, CEP95,
ZDHHC11, GUCA2A, TBR1, AMPD1, RADIL, TPO, WHAMM, SLC25A2, EVPL, C1GALT1P1, AOC2, HGFAC, PTPRH, WFIKKN1, PTAFR, CILP2, PARP15, C1orf162, CHRD, CEBPG, AZU1, CHAF1B, AP001425.14, POLG2, PPL,
FAM241A, MAP7D2, FSIP2, VEGFA, CPM, AIRIM, MIOX, ZC3H11D, COP1P1, BBC3, RP11-309L24.4, RP11-57C19.2, CARMIL2, LINGO3, RASGEF1A, BMI1, ZNF202, FGF8, QRICH2, PROZ, MYLK3, AC012066.1, PLEKHB1, ZNF143, RP11-467J12.4,
FDPSP4, RP3-454G6.2, CHD5, CSPG5, LILRB5, ADAM30, N4BP2L1, ABCA11P, ZNF587B, CTC-479C5.6, HDC, LRRC43, MAP3K19, DDN, RAB44, ACTBP14, BICD1P1, FXYD4, CYP26B1, GSTO2, SLC6A13, ADIG, NCF1, CFAP54, HCLS1,
SMARCE1P6, AMN, AOC3, IMPG2, IFRD1, HNRNPA1P30, MYBPHL, TTC39A, ADM2, RP4-597N16.1, CHRNA10, ADAM32, IHH, DNAH17, NPIPB11, KPNA5, ARHGEF2, PLAC8L1, ONECUT3, C10orf62, TMEM45A, CTD-2666L21.1, CPLX1, SLC15A1, SLC2A9,
SPDYA, WDPCP, AC016831.6, SLC5A11, SLC25A34, SULT1B1, SPACDR, CCDC154, RAPGEFL1, ZNF512, MMRN2, ATF4, RP11-192H23.4, CHD2, ANKRD36BP2, RPL7L1P12, CTB-180A7.8, ACTL7B, SH3GL1P1, CTD-2233C11.3, AVIL, VSTM5, RP11-231C14.4, SLC23A3, RGMA,
NGEF, EID3, GCNA, PPP1R27, ASGR1, UCP3, CCDC59, LURAP1L, PSAT1, TULP2, GPBAR1, RP11-368J22.2, C3orf62, CMB9-22P13.1, TDRD5, CHRM4, ITGA9, GDF15, CRYGN, NUP210L, GRAMD4P3, GADD45A, CLEC18B, GPR151, TXNL4B,
HSPA9, ATAD3C, RP11-361M10.3, ADPRHL1, AL136097.1, AL023806.1, PDCL3P6, RP11-342M1.6, RP11-153M7.3, C19orf38, RP11-10O17.1, UNC80, PEAK3, CCDC116, PADI6, MARK3P3, PKD1L3, TMEM82, UBE2FP1, TOGARAM2, DCUN1D2, SESN2, GRM2, SLC22A20P, ELMO3,
NOS2P2, DDIT3, NDUFA9P1, MRC1, SART3, RP11-631M6.3, DBIL5P, CLDN15, RP11-288H12.3, PA2G4P4, PTPN6, RP11-313E19.1, ANKRD2, DNHD1, KCNJ14, SLC22A14, PLD6, CXCR3, RAB3IL1, MROH6, LASP1NB, OTUD1, CAPNS2, LSMEM1, ERN2

Down-regulated or lower (250):
ABCD1 ABCD3 ACSS3 ACVRL1 ADCK1 ADD3 AGL AHR ALDH1B1 AMACR ANKRD52 ANKS1A AP4B1 AP4M1 APAF1 APBB3 ARFGEF1 ARRB1 ASCC3 ATP11C ATP6V1A ATXN1 B3GNT2 BAHD1 BASP1
BIVM BTN3A1 C2CD2 CARNMT1 CAT CLIP2 CMAS CNPPD1 COG6 CPPED1 CPT2 CROT CTIF CTNNB1 CUL4B DDR1 DGKQ DIS3 DOK4 DUSP18 DYNC1I2 DYNC1LI1 EDN1 EEFSEC EIF2B3
EIF4EBP2 ELAC2 EPN2 FAM120B FAM219A FAM234B FAR1 FAR2 FBXL4 FBXO21 FNBP1L FSCN1 FZD6 GMIP GNG2 GORASP2 GPR180 HDHD2 HEATR5A HECTD3 HECW1 HERC4 HLTF HNRNPAB HOMEZ
HS2ST1 HSPA1A HYAL2 IFT81 IGF2BP3 IKBKE IL10RB IPO8 IRF2BPL KIAA0513 KIF2A KIFAP3 KLF12 KLHL22 KLHL27 KRIT1 LDAH LDB2 LLGL1 LONP2 LXN MAML3 MAPRE2 MARCHF4 MARCKSL1
MED19 MEN1 MFN1 MICALL2 MIPEP MMS19 MOB3C MPP2 MSH3 MVB12B MYO6 NABP1 NACAD NALF1 NCBP1 NDRG1 NDRG4 NDST2 NECAB3 NEDD9 NEMF NFATC4 NIPSNAP3A NLN NMD3
NMT1 NOP56 NR2F1 NRK NT5DC1 NUDT18 NUMBL OCEL1 OGDH ORC3 OSBPL5 OXR1 PAQR4 PAQR8 PDE4B PDE5A PGD PGGHG PKD2 PKNOX1 PKP4 PLA2G4A PLCB3 PLCH1 PLEKHG2
PLEKHG5 PPIL2 PPME1 PPP1R12A PPP1R21 PPP2R1B PREP PRICKLE2 PRKCD PRORP PSME4 PTGER4 PYCR3 RAB10 RAC2 RASA1 RBMS3 RCBTB2 RCOR1 RECQL RELCH RHBDF1 RIN2 RIN3 RNF152
RPS6KA4 RRAGA RTL10 SCAMP1 SCFD2 SCYL2 SH3BP1 SH3D19 SHLD2 SLC25A17 SLC27A4 SLC2A12 SLC30A9 SLC33A1 SLC35A3 SLC35B3 SLC39A11 SMAD6 SNPH SNX12 SOX4 SPATS2 SQOR SRP54 SSX2IP
ST3GAL5 STAT6 STRIP1 SUFU TAB1 TACR1 TANGO6 TBC1D1 TCAF1 TMEM168 TMEM181 TMEM63A TMEM87B TMLHE TNFSF18 TOM1L2 TOMM40L TP53INP2 TRAPPC11 TRIM62 TRIP12 TRO TRPA1 TSC22D1 TSLIG3A
TSPYL1 TTC31 TTC8 TTPAL TUBA1A TUBB TUBB2A TUBB3 TUBB4B TUBGCP5 UBA5 UGDH UGP2 UPRT USO1 USP20 VPS50 VWA5A WDR47 ZC4H2 ZCCHC24 ZFP36 ZMYM3 ZNF76 ZW10

Study: GSE79923
